# CRCGN009_HEPG2_24H:B20

Organism: Homo sapiens
Source: Harmonizome dataset Carcinogenome Chemical Perturbation Carcinogenicity Signatures
Set type: small molecule perturbation
Association: gene-small molecule perturbation associations by differential expression of gene following small molecule perturbation
Measurement: gene expression by L1000 assay

tolbutamide 19.9 um perturbation at 24 h in HEPG2 (Carcinogenome)

Increased expression (29):
PPARG, GSTZ1, CYCS, STAP2, STK10, ADRB2, TAC4, HERC6, ZFP36, PEX11A, CCL2, CHMP6, EPN2, RELB, MYLK, NR1H2, PMM2, MLLT11, MEST, TIAM1, MRPL34, HLA-DMA, CEBPD, MAPKAPK5, TBP,
HOXA10, DDX42, LPAR2, KCNK1

Decreased expression (20):
- CNDP2 (carnosine dipeptidase 2)
- LDHD (lactate dehydrogenase D)
- ST6GALNAC2 (ST6 N-acetylgalactosaminide alpha-2,6-sialyltransferase 2)
- TARBP1 (tRNA guanosine 2 -O-methyltransferase TARBP1)
- EGF (epidermal growth factor)
- COG4 (component of oligomeric golgi complex 4)
- UGDH (UDP-glucose 6-dehydrogenase)
- CDC20 (cell division cycle 20)
- FBXL12 (F-box and leucine rich repeat protein 12)
- SNX11 (sorting nexin 11)
- MAP4K4 (mitogen-activated protein kinase kinase kinase kinase 4)
- ITGAE (integrin subunit alpha E)
- PKIG (cAMP-dependent protein kinase inhibitor gamma)
- HERPUD1 (homocysteine inducible ER protein with ubiquitin like domain 1)
- OXA1L (OXA1L mitochondrial inner membrane insertase)
- CAB39 (calcium binding protein 39)
- RGS2 (regulator of G protein signaling 2)
- NGRN (neugrin, neurite outgrowth associated)
- GNAS (GNAS complex locus)
- CCNB1 (cyclin B1)
